Organism: Homo sapiens
Source: Enrichr library RNAseq Automatic GEO Signatures Human
Set type: genes differentially expressed between conditions of a GEO RNA-seq study

Up-regulated or higher (250):
ABCA8, AC243734.1, ADAM11, ADGRB2, ADGRD1, ADM, ADORA1, ADRB3, ALK, AMHR2, ANGPT1, APOBEC3F, ARTN, ASB10, ASTN1, ATF7IP2, ATP10D, ATP1B1, B3GALT2, BCHE, BEND4, BRINP2, BST1, C12orf56, C17orf107,
C7, CACNA1D, CACNA1G, CACNA2D1, CACNB1, CACNB2, CACNG6, CADPS, CADPS2, CALCOCO2, CALCRL, CAMK2A, CCDC3, CFH, CHGA, CHGB, CHRM2, CNRIP1, CNTFR, CNTN5, COL11A1, COL11A2, COL13A1, COL16A1, CORIN,
CPEB3, CPLX1, CPNE5, CPS1, CRIP2, CXCL12, CYFIP2, DAPP1, DDX60L, DGLUCY, DHFR2, DIRAS3, DNM1, DYNC1I1, ELOVL6, EMILIN1, EPDR1, ESRRG, ETV1, F8, FABP2, FBP2, FBXO32, FGF16, FGF7,
FNDC5, FOXO6, FRMPD2, FSD1L, GAB3, GABRB2, GABRG2, GADL1, GALNT14, GARNL3, GDF10, GGTA1P, GJA3, GNAO1, GPLD1, GPRC6A, GRAMD1B, GREM2, GREP1, GRPR, GSTM2, HERC6, HEXIM1, HEY1, HHATL,
HIPK4, HMGCLL1, HMGN3, HOXA13, HRK, HTR1E, IFI16, IGFBP6, IL17D, IRF9, IRX1, IRX3, ITGA10, KAT2A, KCNH1, KCNJ3, KCNK13, KCNN2, KCNQ2, KLF2, KLHL3, LASP1NB, LHX2, LIX1, LRAT,
LRRC17, LRRC4C, LRRC52, LRRTM1, LRRTM3, MAP2K6, MB, MC4R, MEGF10, MEIS2, MFAP4, MOV10, MRAP2, MYH6, MYO5A, MYOM2, MYOZ1, MYPN, NAP1L3, NETO1, NPPC, NPTN, NPY1R, NPY5R, NR0B1,
NRXN1, NWD2, OIT3, OSBP2, OSR1, OTOGL, P2RY1, PALM2AKAP2, PBX3, PCDH17, PCDH18, PCDHB10, PCDHB2, PCDHB5, PDE11A, PDE1B, PDE7B, PDGFD, PGA4, PGA5, PHACTR3, PHLDA1, PLA2G4F, PLCB4, PLCL2,
PLPP3, PODN, PPFIA2, PRKCE, PRR3, PSMB9, PTGES3L-AARSD1, PURA, QNG1, RAB3C, RAB6D, RANBP3L, RARB, RASD1, RASSF5, RBFOX1, RCBTB2, RD3, REN, RGS6, RP11-73M18.2, RSPO4, RTL1, RTL5, RXRG,
SCG2, SCN7A, SELENBP1, SEMA3A, SEMA6D, SERPINI1, SEZ6, SFRP1, SFRP4, SFRP5, SGCB, SGCD, SHE, SHISA6, SLC44A5, SMTNL2, SNAP91, SNCA, SNCAIP, SP140L, SPATA20, SPOCK1, STAC3, STING1, STK38,
STXBP5, SUSD5, SV2C, SYNPO2, SYPL2, TBX4, TBX5, TCF21, TDRD10, TECRL, TENM1, TGFB2, THRA, TMEM163, TRDC, TRDN, TRH, TRPC3, TSPAN15, TWIST1, UNC5B, VCAN, VWDE, WFDC1, ZAP70

Down-regulated or lower (250):
A4GALT, ABRA, AC027612.6, ACTA1, ACTN2, ADAMTSL5, AGTRAP, AJUBA, AL513122.1, ALDH1A3, ALDH3B2, AMOTL2, ANKRD1, APOC4-APOC2, ARHGAP8, ARHGEF19, ARID5A, ARK2C, ARVCF, ASCL4, ASPG, ATF3, ATP12A, ATP1B4, BHMT2,
BICDL2, BIRC7, BMP10, BMP6, BORCS8-MEF2B, BTK, C1orf198, CBLN2, CBR1, CCN1, CCN2, CD151, CD9, CDKN2A, CES1, CHST15, CLDN4, CLEC18A, CLEC18B, CLEC2A, COL7A1, COMT, CORO7, CPXM2, CRIM1,
CSF3R, CSMD1, CSRP3, CST6, CTD-2545G14.7, CTSF, CTSH, CYP24A1, CYP2J2, DBNDD1, DDAH1, DENND3, DMRT2, DUSP8, ECEL1P2, EDN1, EFEMP1, EFHD1, EPCAM, EPHA2, EPN3, EPS8L1, ESRP1, ESYT2, EYA2,
FABP7, FAM86FP, FAT1, FBXO8, FGFR3, FHL1, FLNB, FOXE1, FOXI3, FOXL2, FST, GABRA2, GABRP, GALNT17, GCLC, GCLM, GCNT2, GGCX, GPRC5A, GRHL2, GRHL3, HES2, HES4, HLA-B, HOPX,
HSPA2, IDS, IER3, IER5, IL32, ILDR1, IMPA2, INPP5D, IRF6, IRS2, ITGA2, ITGB4, ITGB6, ITIH5, KIAA0040, KISS1, KLF5, KLF6, KREMEN2, KRT7, KRT80, L3HYPDH, LAMA1, LIM2, LIMK2,
LIMS2, LMO1, LMO2, LRRC1, LRRC37A11P, LRRC8E, LY6K, MAB21L4, MACC1, MAFF, MAFG, MAFK, MAP3K8, MBNL3, MCAM, MEGF9, MUC15, MYH7, MYL2, MYOF, NAP1L5, NAP1L6P, NECTIN4, NGFR, NIPAL4,
NKAIN4, NKX2-1, NPFFR2, NPHP3, NPPA, NPPB, NRARP, NUAK2, NXPH3, OCLN, OTUD1, OVOL2, PAX1, PCDHA7, PDGFB, PDLIM2, PEG3, PHGDH, PIK3AP1, PIM1, PNPO, PROM2, PRR5-ARHGAP8, PRSS12, PRSS22,
PRSS23, PSTPIP2, QKI, RAB12, RASGRP1, RBBP8NL, RBP7, RHOV, RIPK4, RNF2P1, RPS6KL1, RTP1, S1PR5, SERPINE1, SFN, SH2D3A, SHH, SLC12A7, SLC1A3, SLC1A5, SLC22A7, SLC2A12, SLC3A2, SLC7A1, SLC7A5,
SLFN13, SNAP23, SOST, SPNS2, SPP1, SPSB1, SSPN, SSXP10, ST14, ST6GALNAC2, STXBP6, SYNM, SYT7, SYTL1, TACSTD2, TAGLN, TAGLN2, TCIM, TEAD4, TENT5B, TFAP2A, TFAP2C, TGM1, THBS1, TMEM52B,
TMEM71, TMPRSS13, TNFRSF12A, TNFRSF21, TNFSF15, TP63, TRADD, TRBC2, TRIB1, TRIM29, TRPV6, TSPO, TSPYL5, TUBB2B, TXNRD2, VGLL1, VIT, VTCN1, WEE1, WNT10A, WNT3A, WNT6, WNT7B, XAGE2, ZNF558

Gene set: Wide Gene-Expression Cardiomyocytes Qki GSE144008 1
Study: GSE144008
